Experiment: TP53 SIRNA MDAMB231 HUMAN GSE68248 RNASEQ DOWN
Species: Homo sapiens
Database: ChEA3 benchmark signatures
Content: genes that go down after a single transcription factor is knocked out, knocked down or overexpressed (GEO study)

Genes (264):
ANP32B, MAP1B, S100A10, HNRNPC, POLR1G, MRPS16, MCM3, HMGB1, HNRNPA1, CSE1L, SLC7A1, H1-0, MT-ND3, PLAU, RPN2, SUPT16H, LDHA, YWHAE, RACK1, IMPDH2, YWHAB, SPTAN1, CAPRIN1, MKI67, IRAK1,
GHITM, SDC4, RPL7A, SLC2A1, DNMT1, TMPO, PTGES3, SLC25A24, RPS3, SLC25A3, ELOVL5, MTRNR2L12, SOAT1, PTMA, CCT6A, EIF4G2, MT-CO1, TPI1, RPL3, TUBB2A, PCYOX1, PSAT1, DHX9, CCNB1, HCFC1,
FEN1, CAPNS1, RPL8, STIP1, DIAPH1, LGALS1, EIF6, MT-ND4, PRKDC, EEF1G, HNRNPA2B1, SRSF1, SLC3A2, HNRNPL, SNRPB, NUCLEOLIN, IGFBP4, ARHGDIA, ACTN4, PFN1, GAPDH, HNRNPR, ATAD2, TUBB4B, KIF2C,
MT-ND2, NPM1, STARD7, PTP4A1, MSN, DHFR, TRIM28, RRM1, G3BP1, NIN, PAPOLA, LASP1, CCT3, CDC50A, MAGT1, EIF4H, TOP1, HNRNPU, F2RL1, CORO1C, RPS8, PARP1, RIPOR1, IPO5, HLA-B,
PA2G4, TYMS, MTHFD1, MT-CO3, STMN1, SSRP1, MT-ATP6, ANXA2, DDX24, MT-ATP8, PRRC2C, ACTR2, H2AZ1, RPL12, CCN1, CDC20, HYOU1, CACYBP, RPS5, PHLDA1, CLIC4, CERS2, HNRNPM, CTNND1, PTP4A2,
GANAB, TK1, CAV1, BLTP2, PEA15, RPL19, RPS6, SLC25A5, NUCKS1, DDX21, HSP90AA1, COTL1, FBL, CALR, FUS, CDC6, ILF3, FBXW11, UBE2S, CLIC1, CCT5, DAZAP2, EIF3B, HMGN2, PSMC1,
MT-ND5, PRKAR2A, RRM2, ADAM9, SLC7A5, PEBP1, EIF4A1, CENPF, FOSL1, ICMT, RPS2, HMGA1, CAP1, UBE2Z, AXL, NCAPG, POLR2A, YBX1, PTK7, MTATP6P1, EIF5B, ACLY, EIF3C, HSPA8, SMARCA4,
KRT8, OAZ1, SPTBN1, PKM, CTNNAL1, BCL2L1, FLNA, BZW1, THBS1, MT-ND6, PYGB, HNRNPAB, EMP1, RPLP1, ACTB, GOLM1, TUBA1C, RPL35, RAB14, EIF5A, FSTL1, NASP, USP1, RPLP0, XRCC6,
PSMD2, RPL29, FOSL2, ATP5F1B, HUWE1, DDB1, MCM4, SET, HSP90AB1, ATP2A2, TENT5C, RPL4, DENR, EIF4G1, CCT4, LMNA, RPS18, NCEH1, XRCC5, CCT2, TUBA1B, RPL41, ALDOA, RPL26, ZFP91,
DYNC1H1, ITGB4, CD74, UHMK1, DEK, NONO, ENO1, TP53, RPL27, UBA52, IARS1, SMC3, TAGLN2, VIM, SLC1A5, NOLC1, ARF6, LARP1, STAT3, HNRNPD, ITGA3, TPX2, MT-CO2, TMBIM6, KRT18,
MT-ND1, CCT7, ANLN, USP22, KPNB1, HNRNPA3, TCP1, TOP2A, YAP1, MYADM, RPS10, WDR1, ACTG1, ITPK1
